Gene list: Salmonella HT-29 cells (shCTRL) 0.5hrs GSE62520
Species: Homo sapiens
Database: Enrichr library RNA-Seq Disease Gene and Drug Signatures from GEO
Study: GSE62520
Set type: genes differentially expressed between conditions of a GEO RNA-seq study
Resource: http://www.ncbi.nlm.nih.gov/geo/

Up-regulated or higher (497):
AARS1, ABCF2, ABRACL, ACTB, AIG1, AK2, ALYREF, ANKRD11, ANP32A, ANP32B, ANXA1, ANXA2, ANXA5, ARF4, ARHGEF2, ARPC1A, ARPC2, ARPC4, ARPC5L, ASB1, ASNS, ATF4, ATF5, ATF6, ATP1A1,
ATP1B3, ATP5F1A, ATP5F1B, ATP5F1C, ATP5MJ, ATP5PB, ATP6V0B, ATP6V1G1, BCAP31, BSG, BUB3, BUD23, BUD31, BZW1, BZW2, C19orf48P, C1QBP, CACYBP, CALM1, CALM2, CALU, CANX, CAPZA1, CARS1, CASP4,
CBX3, CCN1, CCN2, CCT2, CCT3, CCT4, CCT5, CCT6A, CCT7, CD151, CD63, CD81, CD9, CDC123, CDC37, CDC42, CDC42EP1, CDCP1, CDK4, CDKN1A, CEBPB, CEBPG, CFL1, CHAC1, CHCHD2,
CHD4, CHMP4C, CHTF8, CLIC1, CLIC4, CLN6, CNBP, CNIH1, COPS3, COPZ1, COX6A1, COX6C, COX8A, CSE1L, CSNK1A1, CSNK2A1, CTH, CTNNB1, CTSC, CTSL, CYCS, DAZAP1, DCAF13, DDOST, DDX1,
DDX21, DDX39B, DDX3X, DDX5, DEK, DHCR24, DHX9, DKC1, DLD, DNAJC9, DNASE2, DUSP2, DUXAP9, EBNA1BP2, EDF1, EGR1, EIF1, EIF1AX, EIF2S1, EIF2S2, EIF2S3, EIF3A, EIF3B, EIF3C, EIF3D,
EIF3I, EIF3M, EIF4A1, EIF4EBP1, EIF4G2, EIF5, EIF5A, EIF6, ELOC, EMP1, ENSA, EPRS1, ERH, ERP29, ETF1, ETV5, EWSR1, EXOSC8, EZH2, EZR, FABP5, FKBP1A, FTH1, FUS, G0S2,
G3BP1, GADD45A, GADD45B, GARS1, GART, GDF15, GDI2, GFPT1, GFPT2, GHITM, GLO1, GLRX, GLRX3, GNG10, GNG12, GOLM1, GOT1, GOT2, GPT2, GSTO1, GTF3C5, GTPBP2, GTPBP4, H2AZ1, H3-3A,
H3-3B, HACD3, HARS1, HAX1, HDGF, HERPUD1, HES6, HINT1, HMGB1, HMGN1, HMGN2, HNRNPA0, HNRNPA1, HNRNPA2B1, HNRNPA3, HNRNPAB, HNRNPC, HNRNPD, HNRNPDL, HNRNPF, HNRNPH1, HNRNPH3, HNRNPK, HNRNPM, HNRNPU,
HNRNPUL1, HSP90AA1, HSP90AB1, HSPA4, HSPA5, HSPA8, HSPA9, HSPD1, HSPE1, HYOU1, IARS1, IER2, IER3, IFI16, IL13RA2, ILF2, ITGB1, ITPRIP, JPT1, JTB, JUNB, KHSRP, KLHL21, KPNA2, KPNB1,
KRT18, LARS1, LDHB, LOC102724594, LRRC59, LSM4, LYPLA1, M6PR, MAF1, MAP1LC3B, MAP2K3, MARS1, MAT2A, MCFD2, MCL1, MCM6, MCM7, METAP2, MLF2, MOCOS, MRFAP1, MRPL13, MRTO4, MT-ATP6, MT-ATP8,
MT-CO1, MT-CO2, MT-CYB, MT-ND1, MT-ND2, MT-ND3, MT1E, MTATP6P1, MTDH, MTHFD1L, MTHFD2, MTND1P23, MYL12B, NAA50, NARS1, NASP, NDUFB9, NFE2L1, NFKBIA, NME1, NOP10, NOP16, NOP56, NOP58, NPM1,
NUCLEOLIN, NUDC, OAZ1, OCIAD1, ODC1, PA2G4, PABPN1, PAICS, PARK7, PCBP2, PCK2, PCNA, PDAP1, PDCD2, PDIA3, PDIA6, PFDN2, PFN1, PHB1, PHB2, PHC2, PHGDH, PLRG1, PMPCA, PNP,
POLE3, POMP, PPIA, PPIB, PPIF, PPM1G, PPP1CA, PPP1R15A, PPP2CA, PRDX1, PRDX6, PRELID1, PRMT1, PRMT5, PRNP, PRPF19, PSAT1, PSMA1, PSMA2, PSMA3, PSMA4, PSMA5, PSMA6, PSMA7, PSMB1,
PSMB2, PSMB3, PSMB4, PSMB5, PSMB6, PSMB7, PSMC1, PSMC3, PSMD12, PSMD13, PSMD14, PSMD2, PSMD3, PSMD8, PSME3, PTDSS1, PTGES2, PTGES3, PTMA, PTP4A2, PUF60, PYCR1, RAN, RANBP1, RAP1B,
RBCK1, RBM14, RBM3, RBM4, RBM8A, RBMX, RCN1, REXO4, RHOA, RHOB, RHOC, RNF187, RNPS1, RPL22L1, RPL6, RPL7L1, RPN1, RPN2, RPS24, RRM2, RSL24D1, RTN4, RTRAF, RUVBL1, S100A11,
S100A16, S100A6, SAE1, SARAF, SARS1, SAT1, SBDS, SEC11A, SEC61A1, SEPHS2, SERBP1, SESN2, SET, SF3A3, SF3B4, SFPQ, SH3BP5L, SHMT2, SIGMAR1, SKP1, SLC1A4, SLC1A5, SLC25A3, SLC25A39, SLC25A5,
SLC27A4, SLC31A1, SLC35F6, SLC38A1, SLC38A2, SLC39A14, SLC3A2, SLC7A1, SLC7A11, SLC7A5, SMAGP, SMURF2, SNRPB, SNRPC, SNRPD1, SNU13, SOD1, SPCS3, SRP14, SRP9, SRPRB, SRSF1, SRSF10, SRSF2, SRSF3,
SRSF5, SRSF6, SRSF7, SSBP1, SSR2, SSR3, SSRP1, SSU72, ST6GALNAC4, STMN1, STRAP, STT3A, SUB1, SUMO1, SUMO2, SUN3, SURF4, SYPL1, TAF15, TAP2, TARS1, TCEA1, TCP1, TIMM23, TIMP1,
TM9SF3, TMA7, TMBIM6, TMED2, TMED9, TMSB4X, TMX2, TNFRSF10B, TNFRSF12A, TOMM40, TOP1, TOR1A, TPD52L2, TPM3, TRA2B, TRAM1, TRIB3, TRIM25, TSN, TUBA1B, TUBA1C, TUFM, TXN, TXNDC12, TXNDC5,
TXNIP, TXNRD1, UAP1, UBB, UBC, UBE2D3, UBE2N, UBE2S, UPP1, UROD, WARS1, XBP1, XPOT, XRCC5, XRCC6, YARS1, YBX1, YTHDF2, YWHAB, YWHAE, YWHAQ, YWHAZ

Down-regulated or lower (492):
OST4, RPL27, AC010970, IMP3, CPNE7, TNIP1, XRRA1, RPL38, PPP1R14B, GYS1, MIF, UBXN6, DNM1, YEATS2, MZT2B, PFKFB4, ACTN1, PFDN5, KXD1, SPRY4, PFKFB3, AC004057, IMPDH2, CAPN2, OGA,
ICAM1, NIBAN2, RPL37, CAPN1, RPSA, RNPEPL1, SMS, EIF5B, CERCAM, AHCY, NPIPB5, RPS6, DRAP1, UQCRB, UBE2O, RACK1, RPS11, MPG, RPS3, TKT, VMP1, ANKRD37, FOSL2, RPS21, SREBF2,
RPL19, ST6GALNAC6, PGGHG, HCFC1R1, PHLDA1, RPL8, C11orf68, MRPL17, SETD5, PKN1, VEGFB, EIF3F, RPS20, MKI67, NUCB1, TLE5, EIF4B, EEF1B2, RPL27A, CCNG2, ZNF581, FHL2, GDI1, IFFO2, MT-ND4,
OXA1L, RPL23A, GNPDA1, ZNF292, ATN1, MAP2K2, RPLP0, PKM, LAMB2, SLC25A6, MTRNR2L8, PFKL, CRTAP, PFKM, PILRB, NPC2, ARHGAP45, BLVRB, TBL1XR1, PDK1, TPP1, AP000769, RPS2, RPS29, RAB13,
PLIN2, FASN, NDRG1, SQSTM1, SPG7, ENTPD2, CENPF, MAN2C1, RPL3P4, FEZ2, DCXR, EEF2, BNIP3L, CCNI, ECH1, RAB1B, ITPR3, DUSP1, MSANTD3, LRP1, P4HB, NPDC1, BTG1, RPL36, PLXNB2,
DUSP5, TGIF1, UQCC2, RPL26, RPS10, EIF4A2, MTRNR2L6, RPLP1, GBE1, RPS27, RAB20, TMSB10, RAB11FIP5, WDR1, PPP2R1A, SLC2A1, CALR, RPL35A, EEF1D, RPL13, PHF1, MAST2, ITGA3, CLK3, FTL,
RPL5, RPLP2, RPL35, METTL26, SLC75A1, ALKBH5, LZTS2, SLC16A3, RPS3A, WBP2, CRABP2, RAC3, RPL12, BCKDK, CDK10, HSF1, ARHGAP22, RPS7, RPS2P5, POFUT4, PAK4, RPL23, PI4KAP1, RPL37A, HK2,
FOXO3, ACADVL, MYOF, TPM4, GOLGA4, TUBB3, DDIT4, SLC2A3, RPL18, KIFC3, MT1L, SH3GLB2, PNRC1, CORO1B, TSC22D2, RPL4, TRPT1, GOLGB1, NLGN2, PRRC2A, DDIT3, RPL15, KIFC2, CLK1, TUBB,
NABP1, RPL9, IFITM2, CD68, THOC6, PLOD1, CCDC85B, SRRM2, UBE2R2, BHLHE40, KDM3A, PTOV1, WSB1, PODXL, RP11-572P18, PABPC1, RPL29, ADM, ANXA11, TFRC, HLA-A, CPNE1, RIN1, FAM162A, GUK1,
NIPSNAP1, TNNT1, RPS17, TRIM28, MYL9, TLN1, MT2A, KCNAB2, NCAPD2, AC012314, GAA, LENG8, HMGA1, CNN2, KHNYN, S100A13, GPSM1, CLIP2, ARFGEF3, DOCK6, TRIP6, SH3BGRL3, IGFBP6, CNOT8, RPL28,
HDLBP, TPM2, CD44, ANXA6, SF3B2, PRPF8, PTPRF, SMARCD3, SACK1G, SF3B3, IDH2, TPD52, SAT2, ACTR1B, CALD1, ZNF395, AGRN, SMTN, GABARAPL2, GPX4, RPL34, LRRC75A, MED15, GOLGA2P7, NFAT5,
NAB2, PHLDA3, UNC119, ERRFI1, ARRDC1, CACNB3, TCIRG1, P4HA2, WEE1, RPL36A, RPS19, CAPG, GOLGA8A, STK25, NEU1, PLEC, RHPN1, MLX, RPS5, GPI, RPS16, MPST, SAP30, DLGAP4, ERO1A,
ALDOC, ATP5MC2, RPL7A, ENO1, PLEKHA2, RPL10A, MROH1, RPL30, ASS1, NELFB, RPS28, PHF3, MACF1, SCD, RPL11, GIGYF1, UBE2C, CDT1, PIM1, CPSF1, AMPD2, OPTN, MT1X, RPL31, ARHGAP29,
FKBP8, HLA-B, RPL10, MTRNR2L12, FER1L4, TOMM7, LAMA1, MT-ND6, FBXW5, DPP7, RPS15, KDM5C, UAP1L1, AHNAK, SORBS3, CSNK1D, MYC, RPL17, FKBP10, INSIG2, NOP53, SNX33, PLCG1, PLCB3, RPL3,
RPS8, UBA52, FOXD1, SLC2A4RG, PDCD6IP, RABL6, DDX50, CEP250, HDHD5, BTBD2, MTRNR2L1, SLC25A1, TPT1, RPL32, RPS14, RPS13, ZNRF1, RPL18A, VAT1, CA9, RPS23, NAP1L1, IGF2BP2, RALGDS, RPS25,
CRAT, DAPK3, GRAMD1A, FAU, FRMD6, RP11-466H18, ETS1, TTLL3, DDX41, MTRNR2L11, RPS15A, ZYX, PPP1R3B, TGFB1I1, KTN1, B2M, RPL41, NPIPB3, IVNS1ABP, ALDOA, KIAA2013, RPL24, HSP90B1, ID3, ADAM15,
HMGA2, AXL, EXOC4, ENO2, HLA-E, RPL14, ACTG1, WDR45B, PPDPF, TGM2, NFIL3, DDX17, INF2, DVL1, NRN1, CHKA, RPL39, S100A10, HILPDA, ANGPTL4, RPS9, EIF3L, FRMD4A, ASXL1, GCAT,
MYH9, CCNG1, ZFP36L1, SPTAN1, DNAJB1, MINK1, EEF1G, HK1, RP11-231C14, HSPA1B, FSCN1, ARRDC3, CORO1C, PRRC2B, SIRT2, RLF, MAZ, PIAS2, RPL13A, ARHGEF28, ARLN, ITPR1, MAPK3, COMMD6, SHC1,
PFKP, PDLIM2, NFKB2, EGLN1, LASP1, TAF1D, MT-ND5, FLNA, LDHA, WDR54, DLC1, JUN, PPP1R18, SLC25A36, VPS28, PGAM1, RPS18, BRI3, IRF2BP2, RPS28P7, LGALS1, RPL23AP42, SELENOM, EXOC7, C8orf58,
ERGIC1, KCTD11, P4HA1, ANKZF1, PGK1, EIF3E, CAPRIN2, DLG4, TPR, MPI, TBC1D9B, COL27A1, GAPDH, ABL2, CTC-435M10, FLII, RPS12
